Organism: Homo sapiens
Source: Harmonizome dataset Tahoe Therapeutics Tahoe 100M Perturbation Atlas
Set type: drug perturbation
Association: gene-drug perturbation associations by differential expression of gene following drug perturbation
Measurement: gene expression by RNA-seq

Increased expression (100):
- PTMA (prothymosin alpha)
- GAPDH (glyceraldehyde-3-phosphate dehydrogenase)
- HSPA5 (heat shock protein family A (Hsp70) member 5)
- RPS3 (ribosomal protein S3)
- GPRC5A (G protein-coupled receptor class C group 5 member A)
- RPS6 (ribosomal protein S6)
- HSP90AB1 (heat shock protein 90 alpha family class B member 1)
- RPS12 (ribosomal protein S12)
- RPS19 (ribosomal protein S19)
- GOLGA4 (golgin A4)
- RPL26 (ribosomal protein L26)
- RPS8 (ribosomal protein S8)
- RPL37A (ribosomal protein L37a)
- TXNIP (thioredoxin interacting protein)
- TMSB10 (thymosin beta 10)
- LDHA (lactate dehydrogenase A)
- NPM1 (nucleophosmin 1)
- NDRG1 (N-myc downstream regulated 1)
- AREG (amphiregulin)
- S100P (S100 calcium binding protein P)
- RPL36 (ribosomal protein L36)
- FAM13A (family with sequence similarity 13 member A)
- RPS2 (ribosomal protein S2)
- RPL23 (ribosomal protein L23)
- RPL12 (ribosomal protein L12)
- RPL19 (ribosomal protein L19)
- RPL11 (ribosomal protein L11)
- RPL34 (ribosomal protein L34)
- EREG (epiregulin)
- RNF145 (ring finger protein 145)
- EIF1 (eukaryotic translation initiation factor 1)
- HNRNPA2B1 (heterogeneous nuclear ribonucleoprotein A2/B1)
- VCL (vinculin)
- HSP90B1 (heat shock protein 90 beta family member 1)
- RPL17-C18orf32 (RPL17-C18orf32 readthrough)
- PRRC2C (proline rich coiled-coil 2C)
- VMP1 (vacuole membrane protein 1)
- DDIT4 (DNA damage inducible transcript 4)
- MYH9 (myosin heavy chain 9)
- RPL35A (ribosomal protein L35a)
- RPL13A (ribosomal protein L13a)
- RPS17 (ribosomal protein S17)
- RPL18 (ribosomal protein L18)
- CALR (calreticulin)
- ERRFI1 (ERBB receptor feedback inhibitor 1)
- MUC6 (mucin 6, oligomeric mucus/gel-forming (gene/pseudogene))
- RPL5 (ribosomal protein L5)
- SPTBN1 (spectrin beta, non-erythrocytic 1)
- UBA6 (ubiquitin like modifier activating enzyme 6)
- RACK1 (receptor for activated C kinase 1)
- MKNK2 (MAPK interacting serine/threonine kinase 2)
- YBX1 (Y-box binding protein 1)
- GARS1 (glycyl-tRNA synthetase 1)
- RPS21 (ribosomal protein S21)
- TNFRSF10B (TNF receptor superfamily member 10b)
- EEF1G (eukaryotic translation elongation factor 1 gamma)
- ANKRD11 (ankyrin repeat domain 11)
- RPS29 (ribosomal protein S29)
- ATF4 (activating transcription factor 4)
- HERPUD1 (homocysteine inducible ER protein with ubiquitin like domain 1)
- RBM39 (RNA binding motif protein 39)
- APLP2 (amyloid beta precursor like protein 2)
- PCBP2 (poly(rC) binding protein 2)
- MED13L (mediator complex subunit 13L)
- MTHFD2 (methylenetetrahydrofolate dehydrogenase (NADP+ dependent) 2, methenyltetrahydrofolate cyclohydrolase)
- RPL32 (ribosomal protein L32)
- CD46 (CD46 molecule)
- FTL (ferritin light chain)
- H1-0 (H1.0 linker histone)
- RPLP2 (ribosomal protein lateral stalk subunit P2)
- RPL7 (ribosomal protein L7)
- RAB1A (RAB1A, member RAS oncogene family)
- PDIA4 (protein disulfide isomerase family A member 4)
- RNF43 (ring finger protein 43)
- EIF4G2 (eukaryotic translation initiation factor 4 gamma 2)
- COX4I1 (cytochrome c oxidase subunit 4I1)
- DSCAM (DS cell adhesion molecule)
- RPL35 (ribosomal protein L35)
- RPL9 (ribosomal protein L9)
- PRELID2 (PRELI domain containing 2)
- PNN (pinin, desmosome associated protein)
- CSDE1 (cold shock domain containing E1)
- ITPRID2 (ITPR interacting domain containing 2)
- VEGFA (vascular endothelial growth factor A)
- RBPJ (recombination signal binding protein for immunoglobulin kappa J region)
- TNS4 (tensin 4)
- BRD2 (bromodomain containing 2)
- KRT8 (keratin 8)
- ATP2B1 (ATPase plasma membrane Ca2+ transporting 1)
- KMT2E (lysine methyltransferase 2E (inactive))
- MACF1 (microtubule actin crosslinking factor 1)
- RPS23 (ribosomal protein S23)
- NR4A1 (nuclear receptor subfamily 4 group A member 1)
- RPS27 (ribosomal protein S27)
- UQCRB (ubiquinol-cytochrome c reductase binding protein)
- ZNF292 (zinc finger protein 292)
- S100A14 (S100 calcium binding protein A14)
- SRRM1 (serine and arginine repetitive matrix 1)
- AKAP9 (A-kinase anchoring protein 9)
- PPP2R2A (protein phosphatase 2 regulatory subunit Balpha)

Decreased expression (100):
ATP1B1, TPT1, NPSR1, MUC5AC, NALF1, ALCAM, PDE4D, CD55, ACTG1, GRIN2B, CCND1, SERPINE2, MUC17, SLC35F3, PITPNC1, PTPRK, TFF1, CEACAM5, PSD3, VDAC1, RNF217, KLK10, PPARG, ZNF33A, ANTXR2,
FAF1, KPNB1, GTF2IRD1, PRSS3, SLC12A2, MAML3, FRMD5, EGFR, SOX4, EPHB2, GCC2, SH3D19, DEK, HMGB1, DIAPH2, MSI2, REEP3, RABGAP1L, GREB1L, PPP1R9A, SAMD5, FHIT, RIN2, MED13, PKP4,
FERMT1, MTAP, DGKH, GNB1, TRAPPC9, FOXP1, TUBA1B, INPP4B, KCNK1, SMYD3, PATJ, IGF1R, BCAT1, RPLP1, ZC3HAV1, IMMP2L, SORBS2, SLCO3A1, MTHFD1L, R3HDM2, BACE2, RHPN2, TMEM45B, AHI1, ANK3,
SCMH1, NSD2, PARP4, VWA8, GALNT5, EHBP1, CUL4A, EIF4G3, TMEM117, COBL, ANO1, CNKSR3, SEPTIN11, HMGA2, IER3, MARCHF3, JMJD1C, CLOCK, ITGB4, EEPD1, LARP1, CEACAM6, HSP90AA1, TMEM123, RAD51B

Gene set: Clofarabine_LS 180
Clofarabine perturbation in LS 180 cell line (Tahoe Therapeutics)
